Organism: Homo sapiens
Source: Enrichr library LINCS L1000 Chem Pert Consensus Sigs
Set type: genes differentially expressed after treatment with a drug or compound
Resource: https://maayanlab.cloud/sigcom-lincs/#/Download

Up-regulated or higher (245):
ABAT, ABCC5, ABCD3, ABHD2, ACAA1, ACIN1, ACO1, ACSL1, ACTG2, ADCY2, ADIPOR2, AHCYL1, AK1, AKR1A1, ALDH1A1, ALDH6A1, AMT, ANGPT1, ANKRD10, ANKRD17, ANKRD28, ARF4, ARID1A, ASCC2, ASPN,
ATP10D, ATP1A1, ATP6V1B2, BASP1, BCL6, BEX3, BTBD3, C1QA, C1QTNF3, C1R, C1RL, C1S, CADM1, CADPS2, CAMKK2, CBX5, CCR1, CD164, CD1E, CD302, CD4, CDH11, CDK14, CDK5RAP3, CFB,
CHI3L2, CHN2, CHST2, CILP, CLEC7A, COL16A1, COL4A5, COL6A3, COLEC12, COPS7A, CPD, CPVL, CREB3L1, CTSB, CTSE, CTSK, CXCL9, DACT1, DAP, DAPK1, DCN, DLC1, DLG1, DNAJC12, DNM1L,
DPYD, DRAM1, DYNC1LI2, EDEM3, EGFL6, EIF5, ELP4, ENC1, ENTPD4, EXPH5, F3, F5, FAP, FBLN1, FBN1, FBXL7, FKBP10, FRY, FUT9, GABBR1, GALNT2, GAS1, GASK1B, GATM, GBP2,
GFPT2, GLUL, GNAS, GPNMB, GSAP, HIPK3, HLA-DPA1, HLA-DQA1, HMG20B, HNMT, ID1, IFITM3, IFRD2, IGFBP5, IKBKE, IL32, INPP5A, IPO7, IRF9, IRS1, IRS2, KDELR1, KDELR3, KRAS, LMAN1,
LMO4, LOX, LPIN1, LRP1, LRRC17, LTA4H, M6PR, MAFB, MAGEA12, MAGEA3, MAGEA6, MAP3K5, MAP7, ME3, MED13L, MEIS1, MEIS2, MFHAS1, MICAL2, MLF2, MLXIP, MOXD1, MRPS12, MTHFD1, NAV2,
NAV3, NDFIP1, NFATC3, NOTCH2, NOX4, NPL, NR2F1, OAT, OLFML2B, OS9, OSBPL1A, OTUD3, OXA1L, PAGE4, PAK1, PCSK1, PDGFRL, PEG10, PER1, PFKM, PGC, PHACTR2, PHB2, PILRB, PLBD1,
PLD3, PLTP, PNMA2, PPM1H, PROCR, PRRX1, PSMB5, PTPRD, PURA, PVALB, RBFOX2, RERE, RGS16, RGS4, RHOBTB3, ROBO1, RPL10, RUNX1, SCG5, SDC2, SERPINA3, SERPINF1, SFRP1, SFRP4, SLC2A10,
SLC39A14, SLC43A1, SLC6A15, SOBP, SOD2, SPART, SPOCK1, SPRED2, SRSF1, STEAP3, STUB1, SULF1, TBC1D16, TBC1D2B, TCIM, TCN1, THBS2, TLR4, TMEM176B, TNC, TNFAIP6, TNFRSF1A, TOB2, TOX3, TPCN1,
TPI1, TPST1, TRHDE, TRIM22, TRIO, TRPS1, TSPAN4, TSPAN5, TUG1, TXLNA, TYK2, UBL3, UNC13B, VCAN, WASHC4, WIPI1, WNK1, XPO7, ZCCHC14, ZIC1

Down-regulated or lower (246):
ABCG2 ACKR3 ADIRF ADM ALCAM ANXA1 AQP3 AREG ARL4A ARMCX6 ATF3 ATG3 ATP1B3 ATP8B1 BHLHE41 BIRC3 BMP4 BTG1 BTG3 CA2 CA4 CASP2 CASP6 CASP7 CAV1
CAV2 CCNB1 CCR7 CD200 CD69 CDH1 CDH17 CDKN1A CEACAM5 CEACAM7 CFD CHST15 CIAPIN1 CKS2 CLCA4 CLDN4 CLEC3B CLIC5 CLU COL14A1 COX7A1 CRABP1 CRCT1 CRIM1 CRIP1
CRIP2 CRK CRYAB CSTA CTNNB1 CTSW CX3CL1 CXADR DDIT4 DEFB1 DEGS1 DHRS9 DKK1 DNAJB4 DNASE1L3 DSG3 DSP DSTN EDNRB EEF1A2 EIF2S3 EIF5A ELF3 ELOC EPPK1
EZR F2RL1 FAM171A1 FDX1 FGF9 FN1 FRZB FSCN1 GJA1 GJA4 GPA33 GPR183 GRB7 HEATR1 HEPH HERPUD1 HILPDA HK2 HNRNPL HPGD HSPA13 HTATIP2 IER5 IFI27 IFI6
IL1R2 INAVA INHBB ISG20 JCAD JCHAIN JPT1 KLK10 KLK5 KLK6 KLK7 KLK8 KRT13 KRT14 KRT17 KRT5 KRT6A KRT6B KRT8 KRT81 LAMC2 LCN2 LEF1 LGALS3 LITAF
LRP4 LSM5 LY6D LY75 MAL MALL MAMLD1 MATN2 MCAM MDK MS4A12 MSX1 MUC2 MZB1 NDRG1 NPIPB3 NPY1R NR5A2 NRCAM NRN1 NUDT9 NUTF2 NXN OLFM4 OLFML2A
OPN3 PAPSS2 PBLD PDCD4 PDE9A PDGFA PGAM1 PHLDA1 PHLDA2 PI3 PKIG PKP2 PLAAT3 PLAC8 PLGRKT PPID PSAT1 PSMA7 PTGDS PTGS2 PTHLH PTP4A3 PUF60 RAB11FIP1 RAMP3
RAPGEF5 RBM34 RBM47 RHOF RHOH RPS4Y1 S100A14 S100A7 S100P SCGB1D2 SCGB2A1 SCGB2A2 SCNN1A SCRIB SDC1 SDC4 SELE SEMA6A SERINC5 SERPINB1 SERPINB9 SFN SH2B2 SLC26A3 SLC3A1
SLC3A2 SLC6A8 SLC7A5 SLCO2A1 SLPI SMC1A SOD1 SPINK5 SPINT2 SPRR1A SPRR1B SPRR2B SPRR3 SRC SRGN SSR3 STAT4 STC2 STK17A STT3A TACSTD2 TARP TBCA TCF7 TCTA
TGFA THBD TMSB15A TOR1A TRIM16 TSNAX TSPAN13 TUBA4A TXN UGT2B15 UGT2B17 UGT2B28 UPP1 VDAC1 VEGFA WFDC1 YWHAB YWHAE ZG16 ZNF721 ZW10

Gene set: A-366
